Organism: Homo sapiens
Source: Enrichr library L1000 Kinase and GPCR Perturbations
Set type: genes differentially expressed after knockdown, knockout, mutation or overexpression of the named gene
Resource: https://clue.io/

Up-regulated or higher (300):
RPE65, TRIT1, HCRTR2, PKD2L2, DNAAF5, RAB8B, DDR1-DT, NAALAD2, ERN1, CACNA1C, WDR7, SIX5, ATP1B4, USH2A, GRM5, CELP, NR2C2, GTPBP4, BPI, MYO7B, MMRN2, LRTM1, LLPH, PHF21A, ZNF304,
ZPR1P1, GRID2, SOX1, PRKN, CXCR5, GPR68, CACNA1E, WNT4, PBOV1, DUSP21, CDC42BPA, SCRT1, ADGRB3, CCZ1, SOX14, TDG, OR3A1, ZNF343, TNNI3, GTF3C1, PACC1, FEZF2, SMAD2, ITGA5, LAGE3,
MAP2K5, BBS7, MSMB, CACNB1, C3orf36, RGS20, NMUR1, VENTXP1, GRTP1, PTTG1IP, LOC220077, PAK6, PRDM9, DPP6, CBL, FER, IFT38, TEX41, FAM186A, ST8SIA2, ST8SIA5, GPALPP1, MEX3C, MKRN7P, RASGRF1,
MCF2, CD1A, SRRT, ZNF440, ZNF223, NAGA, ARHGAP28, ZNF839, NR2E3, FGF8, OSBPL7, ZBTB17, PTPRN2, RPIA, CBLC, ZNF471, LUC7L, MSL3, CORO1B, REL, CYSLTR1, MCF2L-AS1, NXPH4, PREP, PSG4,
SLC39A1, PHEX, FAIM, RUFY3, PRSS21, DCTN4, COQ8B, PPBPP2, AKT2, ATP8B3, TLX2, ZNF221, ZNF3, LINS1, NEUROG1, TBR1, F9, DENND4C, NGLY1, LOC100131298, PCDHGA11, DRC11, HEYL, EML2, FOXD3,
FAM90A1, DOCK3, PPP1R37, MYO15A, XPA, TTC4, PPY2P, PAX3, FGFR1, SLC1A3, LYRM2, WNT5A, STRN4, POU4F3, GAST, AJAP1, DLGAP1, RAPGEF1, TMEM143, RFX1, KATNIP, CYP2D6, FAM215A, POU6F2, SPMAP2,
TMEM74B, SETDB1, INTS9, CIITA, RBFOX1, KCND3, CRYGA, PITX3, KIAA0509, LOC647070, UPK2, THAP3, FRAS1, LOC57399, UBC, THAP9, GEMIN8, SLC66A2, EPN2, PLA2R1, ALDH7A1, GPR75, IFT81, FSCN2, CCDC40,
IL12RB1, DLG2, MLLT1, TMEM43, FUT9, ANP32A-IT1, KIAA0753, TLR2, SLC35F6, CTRC, USP46, PDZD2, CGGBP1, GGCX, ACVRL1, SLC25A42, PPP1R9A, SIX6, FLJ11292, LMX1B, MRPS18C, MIP, HBP1, LHX6, ZNF613,
DENND2A, EXTL1, ZNF224, OR1D2, EPPIN, SMUG1, ASMT, MINDY2, RPS4X, TP53AIP1, SCN8A, BRSK2, TFAP2A, CPS1, APOL5, NAP1L3, RUNX1T1, LOC100130331, ACOXL, GTF2H2B, ZNF322P1, CAMK2A, GP6, LOC100507164, PPY,
GPR4, GDF15, CNOT4, GPLD1, MCM3AP, TOP3B, WDR73, FKBP4, IGF2-AS, CZIB, ARAP3, SLC26A10P, DUS2, PDE6A, GON4L, YEATS2, ZNF287, SLC6A11, GJA3, MYLK3, ASMTL-AS1, CSH2, MBTD1, WNT3, SNRNP70,
HSPB3, GIMAP4, ASB8, EDNRB, SQOR, DIPK2B, WDR11, C2CD2L, B3GALT1, UBA6, LAMB4, NEUROD6, CSH1, HS6ST1, ZNF10, MAPK8IP1, MAPKAPK5-AS1, PCDHA9, CRACDL, PKD1L1-AS1, NTM, ELP6, ONECUT1, ZNF780B, NLGN3,
KLHL12, GPX5, GRIA3, ZNF770, FGF21, AHDC1, NRSN2, TUSC2, CASP10, CEP295, UBE2B, CDH3, CCDC144A, APEX2, SLC7A2, LCN2, CHAT, CSHL1, CNGB1, NPM1, CD1C, NPVF, CNGA1, MRTO4, SNTG2

Down-regulated or lower (300):
KCNK7, CXADR, GPR32, TROAP, WDR59, SLC3A2, C11orf21, TUBD1, MINK1, CD44, PSENEN, KIAA1614, TIMM10B, ELOVL5, OPA1, CDK5R2, TRIM9, DDX46, ZNF75D, METTL3, CCDC71, KCNJ14, NEIL3, KHDC1L, COIL,
RPL30, DHX58, CDK13, RIF1, LTB4R, CNTN6, TOP3A, CTNNBL1, OR2H2, ICOSLG, KIR2DS1, RAB5A, ELOVL1, CWH43, ZSCAN16, YIPF2, LDHC, EBP, UBAP2, TPD52, ARAP2, FBLN1, AOC2, CFL1, VASH1,
GRM4, BMP1, ACKR2, RPLP1, PRSS1, POLA1, BTK, LOC100507009, FAT1, FBXO42, TRPV1, CKAP5, TRIM16, ICAM1, USB1, SAFB, RPS6, EIF2AK1, PRUNE2, CCDC93, IDH1, HIF1A, OR1F2P, SERGEF, SYP,
TMPRSS5, LMAN1L, ACACA, ROBO4, SPIDR, LINC00339, SLC18A1, MFAP1, IGHG1, EXOSC9, RBM15, CDC25A, RALGAPA1, CEACAM3, TRIB3, ST8SIA4, PPM1D, CAT, ARPC5, UTP18, LMCD1, COX16, PKD2L1, MZB1, BRD7P3,
KDELR2, TMPRSS11D, SCLY, EIF4G2, RPAP3, SMO, DYRK1A, MED8, IPO7, GMEB1, LIMK1, SLC4A2, TOM1, DNAJC9, GRN, MTHFSD, RNF126P1, RAD51, PPT1, SYT12, GYPB, RPL22, SCMH1, LDAF1, KRT38,
DLEU1, ZNF556, COPS7B, ARHGEF11, CENPA, PAPOLG, ANGPT1, RABL6, BORCS6, PRSS53, LOC100507424, LARP4, CCDC25, ADGRE5, DNPEP, P3H1, WAC, JPH2, STK38, RPL23A, TJAP1, TRAV8-3, H2BC3, U2SURP, GCA,
ANG, SLC1A5, NOL6, SYCP1, IGLL1, BFSP2, PSMD11, CSF2, SNRPD1, NGF, FGF3, MPZL1, UPK3A, IL24, PSME3, ZDHHC3, USH1C, OIP5, NDUFAF5, PIN1P1, ADARB1, DSTNP2, GIT1, ANKRD40, JPT2,
RPL32, METTL13, PARN, NACA2, ZNF813, CORO7, CHAF1B, RAX, TMEM165, GRIK5, ZNF174, CIAPIN1, P3H4, IFI35, AAR2, SHOC2, TRGV5, PPP2R5A, ERCC6L, ARMCX4, NPY2R, EDN1, ATF1, APTX, RPS20,
EFCAB11, MMP11, TXNDC9, KRTAP5-9, CRYBB2, SLC25A12, UBFD1, TNK2, CABP2, PFKFB2, MFAP3, BICDL1, NIN, RASGRP2, PAPSS2, HERC4, PIP4K2C, PDZRN4, VASH2, TMPO, OXA1L, ERO1B, VKORC1, ACTR1B, ORC5,
SNRPF, KIF5A, POFUT2, RIN2, KCTD2, FAM234B, VWA1, TUBA3D, PIGQ, TMEM80, PDGFD, ZBP1, NUDT7, LMAN2, LINC01565, SCFD1, LMO7, UBXN6, PAGR1, KLK12, SHCBP1, CHRNA10, GRHPR, FBXO3, MIR600HG,
MROH9, PRSS22, PLK4, RPS18, TMEM11, NMI, COX11, B4GALT2, DYRK2, NXPH3, LRRC8E, DNAJC12, BMS1, ATF7IP, SMIM2, PGRMC2, MED9, PUS7L, PIGF, OS9, FAM149A, AP5S1, MAPK1IP1L, PPIP5K2, NUDCD3,
NPY1R, B3GALT5, MPG, CEMIP2, PGAM2, VCP, NUP188, PIAS1, NME1, TMEM222, ACSL4, GTPBP3, GPR45, NSMCE4A, APOM, CHRNE, RSU1, RNMT, OLFML3, ZFP36L2, CAPZB, SLC23A2, FMO6P, KDELR3, BAIAP2L2

Gene list: GPR119 knockdown 96h HEPG2
